Gene set: Gefitinib_SW 1088
Species: Homo sapiens
Database: Harmonizome dataset Tahoe Therapeutics Tahoe 100M Perturbation Atlas
Description: Gefitinib perturbation in SW 1088 cell line (Tahoe Therapeutics)
Set type: drug perturbation
Association: gene-drug perturbation associations by differential expression of gene following drug perturbation
Measurement: gene expression by RNA-seq

Increased expression (100):
- IGFBP3 (insulin like growth factor binding protein 3)
- HSPA5 (heat shock protein family A (Hsp70) member 5)
- COL6A3 (collagen type VI alpha 3 chain)
- ELL2 (elongation factor for RNA polymerase II 2)
- P4HA1 (prolyl 4-hydroxylase subunit alpha 1)
- HYCC1 (hyccin PI4KA lipid kinase complex subunit 1)
- FTH1 (ferritin heavy chain 1)
- ERO1A (endoplasmic reticulum oxidoreductase 1 alpha)
- NDRG1 (N-myc downstream regulated 1)
- HILPDA (hypoxia inducible lipid droplet associated)
- HOOK2 (hook microtubule tethering protein 2)
- HSP90B1 (heat shock protein 90 beta family member 1)
- VEGFA (vascular endothelial growth factor A)
- NRXN3 (neurexin 3)
- CD44 (CD44 molecule (IN blood group))
- SLC2A1 (solute carrier family 2 member 1)
- PDIA6 (protein disulfide isomerase family A member 6)
- YME1L1 (YME1 like 1 ATPase)
- RND3 (Rho family GTPase 3)
- TENT5A (terminal nucleotidyltransferase 5A)
- CYLD (CYLD lysine 63 deubiquitinase)
- CADM1 (cell adhesion molecule 1)
- HIP1 (huntingtin interacting protein 1)
- CD47 (CD47 molecule)
- FAM13A (family with sequence similarity 13 member A)
- MARCHF6 (membrane associated ring-CH-type finger 6)
- ANXA1 (annexin A1)
- MMAB (metabolism of cobalamin associated B)
- PPP1CB (protein phosphatase 1 catalytic subunit beta)
- MYH9 (myosin heavy chain 9)
- SUCO (SUN domain containing ossification factor)
- HNRNPC (heterogeneous nuclear ribonucleoprotein C)
- HNRNPDL (heterogeneous nuclear ribonucleoprotein D like)
- TMED2 (transmembrane p24 trafficking protein 2)
- ATP13A3 (ATPase 13A3)
- ANXA2 (annexin A2)
- SF3B1 (splicing factor 3b subunit 1)
- RNF145 (ring finger protein 145)
- SDC4 (syndecan 4)
- TRA2A (transformer 2 alpha homolog)
- FOXJ3 (forkhead box J3)
- KMT2C (lysine methyltransferase 2C)
- XPO1 (exportin 1)
- ZNF292 (zinc finger protein 292)
- ADM (adrenomedullin)
- WASF2 (WASP family member 2)
- GOLGA4 (golgin A4)
- CLEC1B (C-type lectin domain family 1 member B)
- CALR (calreticulin)
- UGCG (UDP-glucose ceramide glucosyltransferase)
- FGFR1 (fibroblast growth factor receptor 1)
- RAB6A (RAB6A, member RAS oncogene family)
- OPTN (optineurin)
- NPM1 (nucleophosmin 1)
- KLHDC10 (kelch domain containing 10)
- LMAN1 (lectin, mannose binding 1)
- UBA6 (ubiquitin like modifier activating enzyme 6)
- RYBP (RING1 and YY1 binding protein)
- GARS1 (glycyl-tRNA synthetase 1)
- RLF (RLF zinc finger)
- COG5 (component of oligomeric golgi complex 5)
- CCNG2 (cyclin G2)
- TENT2 (terminal nucleotidyltransferase 2)
- GFPT1 (glutamine--fructose-6-phosphate transaminase 1)
- SEC24A (SEC24 homolog A, COPII component)
- CLINT1 (clathrin interactor 1)
- RAB8B (RAB8B, member RAS oncogene family)
- WASL (WASP like actin nucleation promoting factor)
- ALCAM (activated leukocyte cell adhesion molecule)
- ITCH (itchy E3 ubiquitin protein ligase)
- AP3B1 (adaptor related protein complex 3 subunit beta 1)
- DYNC1I2 (dynein cytoplasmic 1 intermediate chain 2)
- SQSTM1 (sequestosome 1)
- IFT25 (intraflagellar transport 25)
- LAMB1 (laminin subunit beta 1)
- EMP1 (epithelial membrane protein 1)
- ARRDC3 (arrestin domain containing 3)
- AHDC1 (AT-hook DNA binding motif containing 1)
- SRP54 (signal recognition particle 54)
- PDIA4 (protein disulfide isomerase family A member 4)
- USP24 (ubiquitin specific peptidase 24)
- USP15 (ubiquitin specific peptidase 15)
- L1CAM (L1 cell adhesion molecule)
- AP3S1 (adaptor related protein complex 3 subunit sigma 1)
- FHIP1A (FHF complex subunit HOOK interacting protein 1A)
- RALA (RAS like proto-oncogene A)
- IGFBP7 (insulin like growth factor binding protein 7)
- INSIG2 (insulin induced gene 2)
- CSGALNACT2 (chondroitin sulfate N-acetylgalactosaminyltransferase 2)
- TBC1D23 (TBC1 domain family member 23)
- NEDD4L (NEDD4 like E3 ubiquitin protein ligase)
- COG6 (component of oligomeric golgi complex 6)
- SSBP2 (single stranded DNA binding protein 2)
- MBNL1 (muscleblind like splicing regulator 1)
- PPP1R15A (protein phosphatase 1 regulatory subunit 15A)
- SETD5 (SET domain containing 5)
- F11R (F11 receptor)
- TAGLN2 (transgelin 2)
- COPB1 (coat protein complex I subunit beta 1)
- CCNL1 (cyclin L1)

Decreased expression (100):
- GAPDH (glyceraldehyde-3-phosphate dehydrogenase)
- TMSB10 (thymosin beta 10)
- MT2A (metallothionein 2A)
- VIM (vimentin)
- ERC2 (ELKS/RAB6-interacting/CAST family member 2)
- COL1A1 (collagen type I alpha 1 chain)
- AHNAK (AHNAK nucleoprotein)
- UBC (ubiquitin C)
- ENO1 (enolase 1)
- PTPN12 (protein tyrosine phosphatase non-receptor type 12)
- AGAP1 (ArfGAP with GTPase domain, ankyrin repeat and PH domain 1)
- FNDC3B (fibronectin type III domain containing 3B)
- EGFR (epidermal growth factor receptor)
- CCNI (cyclin I)
- FN1 (fibronectin 1)
- ACTG1 (actin gamma 1)
- CALD1 (caldesmon 1)
- POTEF (POTE ankyrin domain family member F)
- RPLP1 (ribosomal protein lateral stalk subunit P1)
- SERPINE1 (serpin family E member 1)
- GRB10 (growth factor receptor bound protein 10)
- CXCL8 (C-X-C motif chemokine ligand 8)
- PALM2AKAP2 (PALM2 and AKAP2 fusion)
- HMGA2 (high mobility group AT-hook 2)
- ZC3HAV1 (zinc finger CCCH-type containing, antiviral 1)
- TPT1 (tumor protein, translationally-controlled 1)
- F3 (coagulation factor III, tissue factor)
- GLIS3 (GLIS family zinc finger 3)
- NUCKS1 (nuclear casein kinase and cyclin dependent kinase substrate 1)
- RPL28 (ribosomal protein L28)
- DPYD (dihydropyrimidine dehydrogenase)
- PPFIBP1 (PPFIB scaffold protein 1)
- FAM20C (FAM20C golgi associated secretory pathway kinase)
- MAP4K4 (mitogen-activated protein kinase kinase kinase kinase 4)
- RPL37A (ribosomal protein L37a)
- KANSL1 (KAT8 regulatory NSL complex subunit 1)
- FLNA (filamin A)
- JMJD1C (jumonji domain containing 1C)
- WTAP (WT1 associated protein)
- SEMA3A (semaphorin 3A)
- SMYD3 (SET and MYND domain containing 3)
- FBXL7 (F-box and leucine rich repeat protein 7)
- CDK6 (cyclin dependent kinase 6)
- TAS2R14 (taste 2 receptor member 14)
- ARID4B (AT-rich interaction domain 4B)
- RIGI (RNA sensor RIG-I)
- HS2ST1 (heparan sulfate 2-O-sulfotransferase 1)
- SRPK2 (SRSF protein kinase 2)
- HSP90AA1 (heat shock protein 90 alpha family class A member 1)
- PTMA (prothymosin alpha)
- RTN4 (reticulon 4)
- SLC4A7 (solute carrier family 4 member 7)
- PHLDA1 (pleckstrin homology like domain family A member 1)
- FTL (ferritin light chain)
- MYO10 (myosin X)
- LONP2 (lon peptidase 2, peroxisomal)
- COL6A1 (collagen type VI alpha 1 chain)
- PLOD2 (procollagen-lysine,2-oxoglutarate 5-dioxygenase 2)
- TNS3 (tensin 3)
- PABPC1 (poly(A) binding protein cytoplasmic 1)
- SEPTIN7 (septin 7)
- CALU (calumenin)
- MT1X (metallothionein 1X)
- ZNF207 (zinc finger protein 207)
- PRSS23 (serine protease 23)
- ANXA5 (annexin A5)
- AKT3 (AKT serine/threonine kinase 3)
- NUFIP2 (nuclear FMR1 interacting protein 2)
- TOP1 (DNA topoisomerase I)
- QKI (QKI, KH domain containing RNA binding)
- IL6 (interleukin 6)
- STK17A (serine/threonine kinase 17a)
- SLC25A37 (solute carrier family 25 member 37)
- TEAD1 (TEA domain transcription factor 1)
- NFE2L2 (NFE2 like bZIP transcription factor 2)
- SMCHD1 (structural maintenance of chromosomes flexible hinge domain containing 1)
- FEZ2 (fasciculation and elongation protein zeta 2)
- SNX14 (sorting nexin 14)
- GNAQ (G protein subunit alpha q)
- CENPF (centromere protein F)
- EEF2 (eukaryotic translation elongation factor 2)
- DDX5 (DEAD-box helicase 5)
- THOC2 (THO complex subunit 2)
- MEF2A (myocyte enhancer factor 2A)
- NAP1L1 (nucleosome assembly protein 1 like 1)
- AFDN (afadin, adherens junction formation factor)
- TPM4 (tropomyosin 4)
- PRELID2 (PRELI domain containing 2)
- EXOC4 (exocyst complex component 4)
- BASP1 (brain abundant membrane attached signal protein 1)
- ZBTB38 (zinc finger and BTB domain containing 38)
- ITGA3 (integrin subunit alpha 3)
- WAC (WW domain containing adaptor with coiled-coil)
- RPL15 (ribosomal protein L15)
- TIMP3 (TIMP metallopeptidase inhibitor 3)
- TASOR2 (transcription activation suppressor family member 2)
- ARPC2 (actin related protein 2/3 complex subunit 2)
- BMPR2 (bone morphogenetic protein receptor type 2)
- TFPI (tissue factor pathway inhibitor)
- RPS19 (ribosomal protein S19)
